# HD-specific Set Of Genes (Cluster 4) PMID28499347

Organism: Homo sapiens
Source: Enrichr library HDSigDB Human 2021
Set type: gene signatures collected for Huntington's disease research
Resource: https://www.hdinhd.org/

Genes (75):
ABCA12, ACADL, AHCTF1, ANKRD17, ARAP1, ARHGEF11, ARMC9, ARMCX2, ATP6V0A1, CEBPZ, DAGLB, DCAF1, DDX18, DENND5A, DEPDC5, EFCAB14, ELL3, EPSTI1, FAM110B, FYCO1, HEATR5B, IARS1, ITGB5, KCNRG, LAMP3,
LRPPRC, LRRFIP2, LTO1, MED13, MED23, NAT10, NCOR1, NEDD1, NEURL4, NFX1, NGDN, OPTN, PEPD, PI4KB, PLEC, PRIM1, RBM43, RIMBP3, RIMBP3B, RIMBP3C, RNF10, RNF31, RPAP1, SBF1, SET,
SETSIP, SGK2, SH3BP4, SLC35B3, SPTAN1, ST14, STAT5B, STRADB, TBL3, TOP3B, TOPORS, TTC13, TTC17, TUBE1, TYW1, TYW1B, UBE4B, VAC14, VPS8, WFIKKN1, WFS1, XPOT, ZNF777, ZRSR2, ZRSR2P1

Study: PMID:28499347
